# AGPAT4

Organism: Homo sapiens
Source: CM4AI KOLF21J CRISPRi Gene Perturbation Atlas, Harmonizome

Up-regulated genes (255):
ABCA10, ABRA, ACBD4, ACP7, ACSM1, ACVR2B, ADAM7, ADAMTSL2, ADGRE3, AICDA, AKR1B15, ALS2CL, ALX1, AMER2, AMN, ANGPTL8, ANHX, AP5M1, APOA5, APOL3, ARHGAP24, ATF6, ATP1A4, ATP5MC2, ATP8B4,
ATXN1L, AVPR1A, B3GALT9, BEGAIN, BGN, BIN2, BRICD5, BTBD16, BTC, BTD, BTN1A1, C11orf96, C12orf71, C17orf58, C3orf70, CBL, CCDC83, CCNA1, CCND3, CD28, CDC42EP5, CDNF, CELF3, CEMP1, CFAP141,
CHRNG, CHST14, CHSY3, CIMAP2, COL15A1, COL20A1, COL6A2, COX8C, CPQ, CRH, CRYBB3, CSTA, CSTF2, CX3CR1, CYP11A1, DAD1, DAW1, DEPP1, DNAH17, DNAJC18, DNMT1, DOP1B, EGR2, EIF4G2, ELAVL4,
ENTPD3, EPHA4, ERN2, ERVV-2, ERVW-1, FAM221A, FBP1, FGL2, FICD, FOXRED2, GATA2, GATA5, GBP4, GEMIN4, GET4, GFI1B, GJB1, GLYATL1B, GMCL2, GMFG, GNA15, GNG8, GOLGA8N, GPR132, GPR25,
GPR61, GPRC6A, GTSE1, GUCY2D, H2AC11, H4C11, HBZ, HGF, HJV, HSD17B2, HSFX2, HSPA8, HSPB6, IFRD2, IL16, IL5, INTS2, IQCF1, ISL1, JPT2, KCNE2, KCNIP2, KCNJ4, KCNK15, KLF11,
KLHL6, KLLN, KPNA7, LEF1, LHX2, LIPA, LIX1, LOC124903233, LRRC43, LRRC53, LRRC56, LY6K, LYG1, MAGEA4, MEIOSIN, MEIS1, MFAP5, MINDY1, MKRN2, MMP28, MRLN, MRPL53, MS4A18, MS4A6E, MSMP,
MUCL1, MYO5C, NDUFB1, NEIL1, NFKBIB, NMRK2, NOX3, NPNT, NR0B1, NT5DC4, OOSP1, OPRL1, OR10A2, OSBPL9, OSGIN1, OTUD1, PADI3, PAPOLB, PARP10, PCDH17, PCDH8, PDCD1LG2, PDZD9, PHF11, PLA2G3,
PLEKHG7, PLGLB1, PNLDC1, POLR2G, POLR2M, PRICKLE4, PSMA4, PTGES3, PTPRH, RAG2, RALB, RAMACL, RAMP3, RBM44, RD3, RELN, RERGL, RIC8B, RNASE6, RP1, RPL41, RSPH1, RUFY4, S100A12, S100B,
SAMD11, SCN1B, SCUBE2, SEMG1, SERF1A, SERPINB8, SFRP5, SGCG, SH3BGRL3, SIX6, SLC28A3, SLC31A2, SLC37A2, SMCO3, SPAG6, SPRR2F, SYNPO, TBC1D28, TBPL2, TBX1, TBX21, TCTA, TEAD2, TEAD3, TEKT2,
TEX19, TLR7, TLX3, TMC2, TMC3, TMEM135, TMEM52B, TNS3, TPTE, TSPAN19, TSSK6, TTC36, TUBA4A, TWNK, UCP1, UMODL1, UROD, WDR47, WDR97, WFDC6, WSCD1, ZC3H12D, ZFP3, ZNF184, ZNF487,
ZNF491, ZNF597, ZNF804B, ZNF835, ZNF843
